CPC005 VCAP 24H-vegf receptor 3 kinase inhibitor, maz51-10.0
Homo sapiens, Enrichr library LINCS L1000 Chem Pert

Set type: genes differentially expressed after treatment with a drug or compound
Resource: https://clue.io/

Up-regulated or higher (11):
STAT5B, PSME2, ZNF821, OXCT1, EPAS1, CHIC2, RPN1, ARHGAP25, BOP1, EFCAB11, NTRK2

Down-regulated or lower (13):
- AOX1 (aldehyde oxidase 1)
- APOC4 (apolipoprotein C4)
- ASGR2 (asialoglycoprotein receptor 2)
- CFAP68 (cilia and flagella associated protein 68)
- CHP2 (calcineurin like EF-hand protein 2)
- CUL4B (cullin 4B)
- DPF2 (double PHD fingers 2)
- HDGFL3 (HDGF like 3)
- NPEPL1 (aminopeptidase like 1)
- NR0B1 (nuclear receptor subfamily 0 group B member 1)
- NRXN2 (neurexin 2)
- REEP4 (receptor accessory protein 4)
- SMNDC1 (survival motor neuron domain containing 1)
